Anethole trithione_RKO
Homo sapiens, Harmonizome dataset Tahoe Therapeutics Tahoe 100M Perturbation Atlas

Anethole trithione perturbation in RKO cell line (Tahoe Therapeutics)

Set type: drug perturbation
Association: gene-drug perturbation associations by differential expression of gene following drug perturbation
Measurement: gene expression by RNA-seq

Increased expression (100):
PABPC1 FRMD6 MYH9 PPP1R15A HSP90AB1 ABL2 MDM2 HNRNPA2B1 MT2A RPL7A SAMD4A TPT1 RPL3 HSP90B1 MCTP1 EIF4A1 SRRM2 HSP90AA1 EEF2 HIVEP2 NDRG1 RPS8 HSPA5 RPS3 PTMA
SPTAN1 RPS12 NAP1L1 RPL8 APLP2 INTS6 SGMS2 EEF1A1 CALR TMSB10 YWHAZ SET RRBP1 HNRNPA1 DSCAM SIPA1L1 HMGA2 CORO1C RPL11 RPS4X FTL RALY RPS19 H1-4 ASAP2
PFN1 HSPA9 NABP1 SPTBN1 WNT2B RPS21 PDIA6 TRIP12 DYRK1A AGO2 EXT1 HNRNPH1 PUM1 TM4SF19 LRMDA FKBP15 TPM3 PTPRG HSPA8 RPS6 PSMD2 CPNE1 ANKRD11 RCOR1 PRELID2
DNAJC5 HYOU1 PPP6R3 FLNA ASPH IFRD1 RAB7A FUS RAP1B NPM1 SND1 CTTN MCL1 FNDC3B ARID4B RPLP0 NUDC RPL19 ZFP36L1 ANK2 GFPT2 FLNB HNRNPU STC1 SFPQ

Decreased expression (100):
- DLC1 (DLC1 Rho GTPase activating protein)
- SMURF2 (SMAD specific E3 ubiquitin protein ligase 2)
- NAV3 (neuron navigator 3)
- SEMA3A (semaphorin 3A)
- TXNRD1 (thioredoxin reductase 1)
- TTR (transthyretin)
- RBM25 (RNA binding motif protein 25)
- ZNF438 (zinc finger protein 438)
- ANTXR2 (ANTXR cell adhesion molecule 2)
- HMGA1 (high mobility group AT-hook 1)
- LAMB3 (laminin subunit beta 3)
- PTK2 (protein tyrosine kinase 2)
- C2CD2 (C2 calcium dependent domain containing 2)
- PCNX4 (pecanex 4)
- CACNA2D1 (calcium voltage-gated channel auxiliary subunit alpha2delta 1)
- FEZ2 (fasciculation and elongation protein zeta 2)
- DDAH1 (dimethylarginine dimethylaminohydrolase 1)
- CDK6 (cyclin dependent kinase 6)
- CALD1 (caldesmon 1)
- GBE1 (1,4-alpha-glucan branching enzyme 1)
- POTEF (POTE ankyrin domain family member F)
- SMURF1 (SMAD specific E3 ubiquitin protein ligase 1)
- MAP4K5 (mitogen-activated protein kinase kinase kinase kinase 5)
- ARID2 (AT-rich interaction domain 2)
- ARHGEF28 (Rho guanine nucleotide exchange factor 28)
- BIRC3 (baculoviral IAP repeat containing 3)
- SPRED1 (sprouty related EVH1 domain containing 1)
- FHL2 (four and a half LIM domains 2)
- TAS2R14 (taste 2 receptor member 14)
- RPL13A (ribosomal protein L13a)
- NSMAF (neutral sphingomyelinase activation associated factor)
- ESF1 (ESF1 nucleolar pre-rRNA processing protein)
- RASA2 (RAS p21 protein activator 2)
- CREB5 (cAMP responsive element binding protein 5)
- CD44 (CD44 molecule (IN blood group))
- ELL2 (elongation factor for RNA polymerase II 2)
- IQCJ-SCHIP1 (IQCJ-SCHIP1 readthrough)
- TPM4 (tropomyosin 4)
- ITGB1 (integrin subunit beta 1)
- TEAD1 (TEA domain transcription factor 1)
- GPHN (gephyrin)
- RAB3IP (RAB3A interacting protein)
- SCMH1 (Scm polycomb group protein homolog 1)
- TM9SF3 (transmembrane 9 superfamily member 3)
- METAP1 (methionyl aminopeptidase 1)
- KIF5B (kinesin family member 5B)
- NRIP1 (nuclear receptor interacting protein 1)
- TRPS1 (transcriptional repressor GATA binding 1)
- BHLHE40 (basic helix-loop-helix family member e40)
- ANKIB1 (ankyrin repeat and IBR domain containing 1)
- SBF2 (SET binding factor 2)
- DIAPH3 (diaphanous related formin 3)
- TCERG1 (transcription elongation regulator 1)
- CCDC50 (coiled-coil domain containing 50)
- PTBP2 (polypyrimidine tract binding protein 2)
- UBXN4 (UBX domain protein 4)
- RRAS2 (RAS related 2)
- RBPJ (recombination signal binding protein for immunoglobulin kappa J region)
- MTDH (metadherin)
- RNF168 (ring finger protein 168)
- NF1 (neurofibromin 1)
- DDX17 (DEAD-box helicase 17)
- STAT1 (signal transducer and activator of transcription 1)
- BNC2 (basonuclin zinc finger protein 2)
- BRWD1 (bromodomain and WD repeat domain containing 1)
- RIC1 (RIC1 partner of RAB6A GEF complex)
- POU2F1 (POU class 2 homeobox 1)
- MMAB (metabolism of cobalamin associated B)
- SOS1 (SOS Ras/Rac guanine nucleotide exchange factor 1)
- ARPC2 (actin related protein 2/3 complex subunit 2)
- SLC38A1 (solute carrier family 38 member 1)
- MTAP (methylthioadenosine phosphorylase)
- EFR3A (EFR3 homolog A)
- SPRY4 (sprouty RTK signaling antagonist 4)
- ROCK1 (Rho associated coiled-coil containing protein kinase 1)
- TMEM156 (transmembrane protein 156)
- SMC5 (structural maintenance of chromosomes 5)
- PALS1 (protein associated with LIN7 1, MAGUK p55 family member)
- ANKRD28 (ankyrin repeat domain 28)
- RB1CC1 (RB1 inducible coiled-coil 1)
- CASP4 (caspase 4)
- CSNK1G3 (casein kinase 1 gamma 3)
- CAPN2 (calpain 2)
- ELOVL6 (ELOVL fatty acid elongase 6)
- PACS1 (phosphofurin acidic cluster sorting protein 1)
- TCF12 (transcription factor 12)
- ALCAM (activated leukocyte cell adhesion molecule)
- UBE2R2 (ubiquitin conjugating enzyme E2 R2)
- ERBIN (erbb2 interacting protein)
- GNAS (GNAS complex locus)
- EIF5B (eukaryotic translation initiation factor 5B)
- SERPINE1 (serpin family E member 1)
- PHLPP1 (PH domain and leucine rich repeat protein phosphatase 1)
- SLC38A2 (solute carrier family 38 member 2)
- NFKBIZ (NFKB inhibitor zeta)
- URI1 (URI1 prefoldin like chaperone)
- ADAMTS6 (ADAM metallopeptidase with thrombospondin type 1 motif 6)
- G2E3 (G2/M-phase specific E3 ubiquitin protein ligase)
- PRMT3 (protein arginine methyltransferase 3)
- MAST4 (microtubule associated serine/threonine kinase family member 4)
